Gene list: Retigabine
Species: Homo sapiens
Database: Enrichr library LINCS L1000 Chem Pert Consensus Sigs
Set type: genes differentially expressed after treatment with a drug or compound
Resource: https://maayanlab.cloud/sigcom-lincs/#/Download

Up-regulated or higher (246):
ATP13A3, CNN3, TFEC, LGALS3BP, PLXNA1, NFIB, ADIRF, DHRS2, MIOS, COG7, CDC42EP3, SYT1, EMX2, VCAM1, BRD4, JRKL, PHACTR2, P4HTM, NFIC, RAB31, SLC37A4, BPIFA1, TBC1D16, GOLGA8A, ABCC1,
CSTA, S100A8, HNMT, FXYD6, TSPYL5, VEGFC, KCNN4, ZZEF1, EFNB2, PAN2, MAPKAPK3, HLA-DQA1, RANBP1, STK26, SOX11, DUSP2, S100A9, PBX1, IARS2, P3H2, ENC1, TRMT11, METAP1, PIEZO1, GLS,
WDR7, MET, SLC6A14, NPTN, TIMP3, RACGAP1, TGM2, PAFAH1B1, CSRP1, SDC2, AZU1, ITGAE, EMP2, COL16A1, MN1, ERI2, SMYD2, ENOPH1, FBN1, AKR1B1, LRP12, MTMR2, TMEM106B, ABCC3, TNFSF13,
G6PD, PSCA, SNAP25, AFF1, HIRA, CKAP4, MSANTD2, MMP2, FZD2, GSDME, TMT1A, LZTFL1, CXCL9, BASP1, FAM13A, NPDC1, TRIB2, CBR4, TSPAN4, NMT1, PLXNB2, KRAS, MICAL2, FANCL, NUP107,
TSPAN12, LMO3, GNA11, MBOAT7, ALCAM, PRPF8, PDGFC, ASCL1, KRT8, TSEN2, ARMCX1, CAST, NR1D2, MAPKAPK5, BICC1, FBLN1, PRMT1, NID1, SLC38A1, CENPF, ZNF629, SETD5, ACOX2, DDAH1, CHMP6,
CBX6, LRP4, DGKZ, RHOBTB3, GZMA, CKB, COMMD4, MNAT1, CANT1, NACC2, HMGCS1, FUS, AKR7A3, MTHFD1, SPAG16, CCNB2, GBP1, PALB2, ITGAM, TES, FGL2, CADPS2, MAPK13, FHL1, ESPL1,
AKR7A2, CRYM, EOGT, PPL, MDFIC, DMXL2, SLC25A46, KRT18, TCEAL9, NEK2, CYP1B1, DNM1L, CEBPB, IFRD2, GREM1, STAT4, PTGER4, IFRD1, BCL2L2, CCP110, LOX, RAB5B, NAA15, VPS37B, CBX5,
ALDH7A1, ENPP2, SUPV3L1, EYA1, FIS1, MCOLN1, ACOT7, GZMK, TARP, PLCB1, ROBO1, BEX1, TLR4, SIX2, LHFPL6, FGFR3, LYZ, USO1, AKAP8, RPA3, DPYD, SIX1, ID4, NBL1, NOL11,
TOX3, ADGRL2, PACSIN3, UGP2, DNAJA3, PLPP3, VDR, TBK1, TYMS, SEMA3C, MRTFB, LSS, CES1, COMMD8, LIMA1, ADARB1, COTL1, CD40, ASPM, FBP1, SPINT2, SPOCK1, CCL5, GRAMD2B, NUCKS1,
DNAJC15, TIAM1, SIRT3, HPRT1, TMPO, SCD, SERPINF1, INSM1, JMJD6, XYLT1, IFNGR1, AKR1C3, THBS1, RAB11FIP2, TXNDC9, ZNF331, IDH2, KRT7, KCTD14, PPP1R3C, SPART

Down-regulated or lower (246):
ABCB1, ACKR3, ADA, ADM, AKR1A1, ALDH1A2, ALOX5AP, AMDHD2, ANO1, ANXA11, AOC1, AQP1, AQP3, ASRGL1, ATF3, ATP1B3, ATP5F1E, ATP6V0E1, BCAS1, BIK, BIN1, C3, C4BPA, CAPNS1, CCL20,
CD163, CD1E, CD55, CD79B, CD99, CDC123, CDH1, CDKN1C, CDKN2A, CFI, CHEK2, CHMP2A, CHPT1, CLEC2B, CLTB, COCH, COL15A1, COL18A1, COL1A2, COL3A1, COX6B1, CP, CREM, CRIP1, CRK,
CRYAB, CXCL14, DAXX, DBN1, DEFB1, DHRS7, DNMBP, DOK5, ECM1, EEF1D, EFNA1, EGFL6, EHF, EIF1AY, EIF2S3, EVA1B, EXT1, F2RL1, F3, FBXO11, FCGBP, FGB, FGF13, FGG, FOLR1,
GALNT2, GALNT3, GAP43, GATA2, GATA6, GDF15, GDI2, GNAI1, GNG5, GPC3, GPM6B, GRB14, GREB1, GRIA2, GSTA4, GYPC, HBB, HIGD2A, HOXB6, HOXC6, HP, HSPA2, IFI16, IFI27, IFI6,
IFITM1, IFITM2, IFITM3, IGF2BP3, IGFBP2, IRF7, ITGA6, KDM5D, KLF4, KLK10, KLK11, KRT14, L1TD1, LAMA3, LASP1, LBP, LCP1, LEF1, LEFTY1, LGALS4, LRRC31, LSM5, LTF, LUM, LY6D,
MAOA, MAP1LC3B, MAP7, MEF2C, MGP, MME, MMP7, MRPS16, MSLN, MSX1, MT1E, MT1F, MT1G, MT1H, MT1HL1, MT1M, MT1X, MTUS1, NDUFB4, NES, NLGN4X, NNMT, NPR1, NRP1, NTS,
OLFML3, OPHN1, ORM1, OXTR, PAMR1, PCCA, PDZK1IP1, PELI2, PFKFB3, PHACTR1, PLA2G2A, PLAAT3, PLCL2, PLGRKT, PLP1, PLSCR4, PODXL, POLR2I, PRAME, PSAP, PSMA7, PSMB3, PTHLH, PTP4A3, PTPRE,
RAG1, RFTN1, RGCC, RGS5, RHOH, RNASET2, RPP38, RRAGD, RRAS2, RRP12, RUBCNL, S100A10, S100B, SAT1, SCD5, SCGB1D2, SCGB2A1, SCGB2A2, SCUBE2, SDCBP, SERPINA3, SERPINA5, SERPINB9, SGK1, SIAH2,
SLC26A3, SLPI, SNCA, SOX10, SOX17, SPARCL1, SPP1, SRPX, ST3GAL6, ST6GALNAC2, STAG3, STEAP1, STIMATE, STK10, STMN4, SYNM, TACSTD2, TBCB, TCIM, TCL1A, TDO2, TERF2, TF, TFF1, TMEM176B,
TMOD1, TPPP3, TRAPPC3, TRH, UBE2E3, UGT2B15, UGT2B17, UGT2B28, VAMP5, VNN1, VPREB1, VTCN1, WFDC2, WIF1, WNT4, XK, YBX1, ZBTB18, ZFP36L2, ZMAT3, ZNF107
